Organism: Homo sapiens
Source: Enrichr library LINCS L1000 Chem Pert
Set type: genes differentially expressed after treatment with a drug or compound
Resource: https://clue.io/

Up-regulated or higher (107):
H2BC8, KRT5, GGCX, GCLC, SRCAP, P2RY2, POU3F2, H4C4, L1TD1, ITGA4, CCND2, FZD1, NR3C1, CENPN, HLF, KAT8, ZNF148, ATF2, BCKDHB, ITCH, APBB2, KBTBD11, ARHGEF3, SYNRG, PUM1,
OSM, CCL18, APMAP, NPAS1, DRD1, CCL17, HNRNPH2, HACD3, CD33, BLK, ASMT, FKBP1A, SKIC2, AKAP13, GBP2, AFF1, ADAM28, HUNK, TMEM230, ATXN2L, BAP1, ANGPT2, ATP5MJ, HLTF, REX1BD,
FAM234B, ENPP1, KLHL26, IFNAR1, EPS8, NEU2, GORASP2, FDPS, ABR, ACOX1, NPAS2, APOE, FAM53B, LOX, ATP2B1, KERA, AURKA, COCH, BTD, LILRA6, CPA2, CTSS, CALCRL, NALF2, KIAA0509,
CDC14B, FBXW10B, CD84, OPRD1, MALT1, RAD50, DCAF11, PTPRO, L1CAM, PPP2R5D, CACNA1I, RETREG2, NRL, TAF6, ACSBG1, CHCHD7, GNAO1, INPP5B, HUS1, CLCA2, C2CD5, AP1M2, IL16, IL27RA, HLA-DRA,
IL6ST, PTPRF, TAF1A, CPLX2, GNAI3, BGN, CMAS

Down-regulated or lower (81):
- AAGAB (alpha and gamma adaptin binding protein)
- ABCC3 (ATP binding cassette subfamily C member 3)
- ACAT1 (acetyl-CoA acetyltransferase 1)
- ADAMTS2 (ADAM metallopeptidase with thrombospondin type 1 motif 2)
- ADORA1 (adenosine A1 receptor)
- ANAPC5 (anaphase promoting complex subunit 5)
- ANO1 (anoctamin 1)
- AP3S2 (adaptor related protein complex 3 subunit sigma 2)
- APRT (adenine phosphoribosyltransferase)
- AQP1 (aquaporin 1 (Colton blood group))
- AQP9 (aquaporin 9)
- ARF4 (ARF GTPase 4)
- ASGR1 (asialoglycoprotein receptor 1)
- ATXN10 (ataxin 10)
- BHMT2 (betaine--homocysteine S-methyltransferase 2)
- BICD2 (BICD cargo adaptor 2)
- BLMH (bleomycin hydrolase)
- BMAL1 (basic helix-loop-helix ARNT like 1)
- BMP7 (bone morphogenetic protein 7)
- BUD31 (BUD31 spliceosome associated protein)
- CA12 (carbonic anhydrase 12)
- CACNB3 (calcium voltage-gated channel auxiliary subunit beta 3)
- CALM1 (calmodulin 1)
- CASP6 (caspase 6)
- CCDC144A (coiled-coil domain containing 144A)
- CDC20 (cell division cycle 20)
- CDK10 (cyclin dependent kinase 10)
- CGGBP1 (CGG triplet repeat binding protein 1)
- CISD1 (CDGSH iron sulfur domain 1)
- COASY (Coenzyme A synthase)
- COG7 (component of oligomeric golgi complex 7)
- CREBZF (CREB/ATF bZIP transcription factor)
- CTTN (cortactin)
- CUL9 (cullin 9)
- CYB5A (cytochrome b5 type A)
- CYP39A1 (cytochrome P450 family 39 subfamily A member 1)
- DAXX (death domain associated protein)
- DCT (dopachrome tautomerase)
- DMAC2L (distal membrane arm assembly component 2 like)
- DNAH9 (dynein axonemal heavy chain 9)
- ECEL1 (endothelin converting enzyme like 1)
- EGFR (epidermal growth factor receptor)
- EGR1 (early growth response 1)
- EHD1 (EH domain containing 1)
- ERAP1 (endoplasmic reticulum aminopeptidase 1)
- ESR1 (estrogen receptor 1)
- ETFB (electron transfer flavoprotein subunit beta)
- FAM174B (family with sequence similarity 174 member B)
- FMO2 (flavin containing dimethylaniline monoxygenase 2)
- FPR3 (formyl peptide receptor 3)
- GAR1 (GAR1 ribonucleoprotein)
- GATD3 (glutamine amidotransferase class 1 domain containing 3)
- GCNT3 (glucosaminyl (N-acetyl) transferase 3, mucin type)
- GNAT1 (G protein subunit alpha transducin 1)
- GRN (granulin precursor)
- GYPA (glycophorin A (MNS blood group))
- HLA-DOA (major histocompatibility complex, class II, DO alpha)
- HSPA1A (heat shock protein family A (Hsp70) member 1A)
- INHBA (inhibin subunit beta A)
- IPO13 (importin 13)
- KRIT1 (KRIT1 ankyrin repeat containing)
- MAP2K4 (mitogen-activated protein kinase kinase 4)
- MBD3 (methyl-CpG binding domain protein 3)
- METRN (meteorin, glial cell differentiation regulator)
- MYO10 (myosin X)
- NOL3 (nucleolar protein 3)
- PCM1 (pericentriolar material 1)
- PGRMC1 (progesterone receptor membrane component 1)
- PIK3C3 (phosphatidylinositol 3-kinase catalytic subunit type 3)
- RASGRF1 (Ras protein specific guanine nucleotide releasing factor 1)
- RPL39L (ribosomal protein L39 like)
- RXYLT1 (ribitol xylosyltransferase 1)
- SLC52A1 (solute carrier family 52 member 1)
- SMARCC1 (SWI/SNF related BAF chromatin remodeling complex subunit C1)
- SNHG20 (small nucleolar RNA host gene 20)
- SPEN (spen family transcriptional repressor)
- TOR1AIP1 (torsin 1A interacting protein 1)
- TOX4 (TOX high mobility group box family member 4)
- TUBB6 (tubulin beta 6 class V)
- UBE3C (ubiquitin protein ligase E3C)
- WDTC1 (WD and tetratricopeptide repeats 1)

Gene set: CPC006 WSUDLCL2 6H-bibr1532-80.0
